Gene list: trichostatin A-7043
Species: Homo sapiens
Database: Harmonizome dataset CMAP Signatures of Differentially Expressed Genes for Small Molecules
Set type: small molecule perturbation
Association: gene-small molecule associations by differential expression of gene following small molecule perturbation
Measurement: gene expression by microarray

Increased expression (98):
- CAVIN1 (caveolae associated protein 1)
- GSDMB (gasdermin B)
- SERPINB9 (serpin family B member 9)
- RND1 (Rho family GTPase 1)
- SPAG9 (sperm associated antigen 9)
- DHRS2 (dehydrogenase/reductase 2)
- KIF5C (kinesin family member 5C)
- LIMA1 (LIM domain and actin binding 1)
- ULBP2 (UL16 binding protein 2)
- FYN (FYN proto-oncogene, Src family tyrosine kinase)
- VWA5A (von Willebrand factor A domain containing 5A)
- GTF2B (general transcription factor IIB)
- TXNIP (thioredoxin interacting protein)
- RGS2 (regulator of G protein signaling 2)
- ST3GAL5 (ST3 beta-galactoside alpha-2,3-sialyltransferase 5)
- LYST (lysosomal trafficking regulator)
- NME5 (NME/NM23 family member 5)
- RALGPS1 (Ral GEF with PH domain and SH3 binding motif 1)
- GRK5 (G protein-coupled receptor kinase 5)
- SAPCD1 (suppressor APC domain containing 1)
- GLS (glutaminase)
- WDR47 (WD repeat domain 47)
- DUSP10 (dual specificity phosphatase 10)
- OVGP1 (oviductal glycoprotein 1)
- ZBTB18 (zinc finger and BTB domain containing 18)
- SUN1 (Sad1 and UNC84 domain containing 1)
- ZDHHC11 (zDHHC palmitoyltransferase 11)
- ELOVL4 (ELOVL fatty acid elongase 4)
- CYLD (CYLD lysine 63 deubiquitinase)
- RAB40B (RAB40B, member RAS oncogene family)
- NXN (nucleoredoxin)
- SLC17A7 (solute carrier family 17 member 7)
- OPTN (optineurin)
- SLC26A2 (solute carrier family 26 member 2)
- EFNA3 (ephrin A3)
- CYP4F2 (cytochrome P450 family 4 subfamily F member 2)
- NPC1 (NPC intracellular cholesterol transporter 1)
- ZNF10 (zinc finger protein 10)
- WDR19 (WD repeat domain 19)
- HEY1 (hes related family bHLH transcription factor with YRPW motif 1)
- DNAI7 (dynein axonemal intermediate chain 7)
- STK17B (serine/threonine kinase 17b)
- EPOR (erythropoietin receptor)
- RPL3L (ribosomal protein L3 like)
- SERPINI1 (serpin family I member 1)
- CXADR (CXADR cell adhesion molecule)
- SNAI2 (snail family transcriptional repressor 2)
- PMEL (premelanosome protein)
- SAT1 (spermidine/spermine N1-acetyltransferase 1)
- FSCN1 (fascin actin-bundling protein 1)
- BMP6 (bone morphogenetic protein 6)
- STON1 (stonin 1)
- DOCK4 (dedicator of cytokinesis 4)
- IGFBP3 (insulin like growth factor binding protein 3)
- KIAA0930 (KIAA0930)
- RGL1 (ral guanine nucleotide dissociation stimulator like 1)
- ZNF204P (zinc finger protein 204, pseudogene)
- CRISPLD2 (cysteine rich secretory protein LCCL domain containing 2)
- BAIAP3 (BAI1 associated protein 3)
- PLCG2 (phospholipase C gamma 2)
- ALDOC (aldolase, fructose-bisphosphate C)
- MLF1 (myeloid leukemia factor 1)
- DNAAF1 (dynein axonemal assembly factor 1)
- TMSB15A (thymosin beta 15A)
- CYP46A1 (cytochrome P450 family 46 subfamily A member 1)
- GEM (GTP binding protein overexpressed in skeletal muscle)
- PCDH9 (protocadherin 9)
- TUFT1 (tuftelin 1)
- MMD (monocyte to macrophage differentiation associated)
- CSRP2 (cysteine and glycine rich protein 2)
- PRPH (peripherin)
- KIF21B (kinesin family member 21B)
- GLDC (glycine decarboxylase)
- PIK3CD (phosphatidylinositol-4,5-bisphosphate 3-kinase catalytic subunit delta)
- SIRT4 (sirtuin 4)
- SERPINB5 (serpin family B member 5)
- ACSBG1 (acyl-CoA synthetase bubblegum family member 1)
- CDKN2D (cyclin dependent kinase inhibitor 2D)
- EGR1 (early growth response 1)
- GLRX (glutaredoxin)
- TBXA2R (thromboxane A2 receptor)
- ZCCHC24 (zinc finger CCHC-type containing 24)
- RUNDC3B (RUN domain containing 3B)
- HBEGF (heparin binding EGF like growth factor)
- MAPRE2 (microtubule associated protein RP/EB family member 2)
- ITPR1 (inositol 1,4,5-trisphosphate receptor type 1)
- AHNAK2 (AHNAK nucleoprotein 2)
- CLGN (calmegin)
- DPYSL4 (dihydropyrimidinase like 4)
- HSPA2 (heat shock protein family A (Hsp70) member 2)
- PKNOX2 (PBX/knotted 1 homeobox 2)
- SH3GL3 (SH3 domain containing GRB2 like 3, endophilin A3)
- SYT11 (synaptotagmin 11)
- FKBP1B (FKBP prolyl isomerase 1B)
- PLLP (plasmolipin)
- SELENOP (selenoprotein P)
- OLFML2A (olfactomedin like 2A)
- DENND3 (DENN domain containing 3)

Decreased expression (99):
ACKR3, ACVR2B, ADNP, ADRA2C, AKAP8, AP5S1, BAGE, BANP, BATF, BCAR3, BRINP3, CASD1, CBFA2T3, CBR3, CCND1, CDC50B, CHKB, CISH, COA7, COIL, CTCF, CXCL12, DAPP1, DEAF1, DHRS3,
DKK1, DNAAF2, EFNA1, EGR3, ESRP2, FJX1, FOSL1, FOXA1, FOXC1, GABPB1, GATA3, GTF2IRD1, INHBB, IRS1, IRX5, ITPKB, KEAP1, LMNB1, LTBR, MACROH2A2, MED22, MEPCE, METTL1, MPPED2, MSL1,
MTHFS, MYC, NPY1R, NPY5R, NR2F2, NRIP1, NUAK1, NYNRIN, P2RY6, PHLDA3, PLEKHO1, PRR15L, PTPN9, RASGRP1, RBM15B, RBM23, RCC1L, SEMA4C, SETD1B, SFMBT1, SGCG, SLC35F2, SLC6A14, SMAD7, SREK1,
STC2, TBL1XR1, TGIF1, TLCD3A, TNFRSF1A, TRAF5, TRIB3, TRIM8, TRPS1, TSKU, UBTF, UBXN8, XBP1, YAP1, YJU2, ZBED1, ZFHX3, ZHX2, ZIC1, ZNF573, ZNF668, ZNF692, ZNF787, ZNHIT2
